ZNF805
Homo sapiens, CM4AI KOLF21J CRISPRi Gene Perturbation Atlas, Harmonizome

Up-regulated genes (242):
ABCA13, ABCA4, ABCA6, ABCA8, ABCC11, ABCG5, ABR, ACSM2A, ADAM18, ADAM7, ADGRG3, ADGRG7, ADH1A, AGO2, AGR3, AMN, ANKFY1, APOL1, ARL16, ARMCX1, ASIC1, BEST3, BHLHA15, BMP8A, C11orf87,
C1orf162, C22orf42, C2orf78, CBY2, CCR6, CD86, CDH8, CDK2AP2, CDKN2B, CEBPG, CEP170, CFP, CHCHD6, CHI3L2, CLCF1, CLDN14, CLDN16, CLDN2, CLEC19A, CLEC6A, CLEC7A, CMTM2, CNRIP1, COL7A1, COX7A1,
COXFA4L3, CRYAB, CSAG2, CSE1L, CX3CR1, DAPK1, DCLK1, DDTL, DEFB109B, DHRS4, DLK1, DRD2, DSC1, DUSP5, DYNLL2, DYTN, ECM2, EDEM1, EDN2, EEF1AKMT1, EIF2AK1, EPHA4, ERFE, ERMN, ESYT1,
EVI2B, EVPL, F5, FAM153A, FFAR4, FIBIN, FIMP1, FOSB, FOXA2, GAL3ST2, GATM, GBP2, GCGR, GCOM1, GDF9, GFRA2, GJB1, GJD3, GNRHR, GPR33, GREB1L, GREP1, GSG1, GSTA1, GZMM,
H4C11, HCN2, HES2, HNF4A, HSPA14, IDI1, IL12A, IL1R2, IL31RA, IQCJ, IRF8, ISLR, KCNA3, KLF2, KLK3, LAMP5, LGALS12, LGR6, LIPJ, LIX1, LRRC63, LRRC70, LRRC73, LRRIQ3, LRRIQ4,
LRTM3, LTB4R2, MAD1L1, MAGEA10, MARVELD3, MCCD1, MCMDC2, MEOX1, MFN1, MGP, MLLT10, MS4A4A, MSH4, MUC13, MUC17, MUC5B, MYCT1, MYH1, MYH13, MYO1G, MYOC, NANOGNB, NAP1L5, NDRG3, NEIL1,
NEK1, NEURL3, NFAM1, NOS2, NOTO, NPFFR1, NRGN, NSUN5, NUTM2F, OR10AG1, OR13C4, OR2A14, OR2J2, OR3A1, OR5A1, OR5A2, OTOP2, PDC, PDGFA, PDILT, PDZD8, PELI1, PIP4K2A, PLA2G5, POPDC2,
PRH2, PRICKLE4, PROX2, PRR35, PSD4, RASSF10, RBM24, RCVRN, RIC1, RPA4, RSPO3, RUNDC3B, SACM1L, SBSN, SCML4, SCNN1G, SDSL, SEL1L2, SERPINA11, SERPINA6, SFTA2, SGCZ, SH3GLB2, SHISA5, SIM2,
SLAMF1, SLC25A53, SLC28A3, SLC39A12, SLC6A2, SPAG6, SPATS2L, SPDYE9, SPEGNB, SRPX2, STXBP1, SULT6B1, SYT7, TAS2R10, TBX15, TCAF2, TCHH, TCP11X2, TDRD7, TEKTL1, TFEC, TIMM23B, TMC2, TMEM132D, TMEM176A,
TMEM179, TMEM184A, TMEM209, TMEM272, TMEM61, TMPRSS15, TNFSF13, TRIM15, TRMT5, TSPAN9, UGT3A1, VPREB3, WDR87, WLS, ZAN, ZC3H11C, ZNF423
